RCN3
Homo sapiens, Harmonizome dataset CM4AI KOLF21J CRISPRi Gene Perturbation Atlas

reticulocalbin 3, EF-hand calcium binding domain.  (NCBI Entrez Gene Database, 57333)

Set type: gene perturbation
Association: gene-gene perturbation associations by differential expression of gene A following perturbation of gene B
Measurement: gene expression by RNA-seq

Increased expression (266):
SYCP2 NXPH3 PGAM2 FGL2 UNC13C TPD52 AZGP1 PDZD9 SLC25A45 OSR2 OR2AG1 OR2AG2 TKTL1 PRELP NANOS2 SIX6 TMPRSS11F ARAP2 ALK PDE6C RASL10A CARD14 FAM167A PROKR2 MS4A4E
SLC26A9 SPINK2 PAX7 OLIG3 COL8A1 DLX4 NCCRP1 MMP21 SLC37A2 PGBD4 IKZF3 ITIH2 PRR29 DSCAM KIAA1755 CLCF1 ALDH8A1 GLRA3 LCN10 XCL1 ASB14 OPRL1 CA1 ARHGEF15 C11orf87
TRPV2 ARSI OXTR ABCG4 BSX DRP2 PCDHGA12 FAM240C RHCE STX11 FMOD SLC1A2 KLB NEURL1 ENKUR PROZ ASB2 GCSAM FAM90A12 CDKL4 HTRA3 ALX4 DRC3 H2BK1 C20orf204
FYB2 GLYATL1B MUCL3 ACP4 CBY2 TAMALIN RTL9 PCDHGA9 GBP6 MMD2 GDF9 TAS1R1 BIK IRF4 TMIE GGT5 PRB4 CAPN11 TMEM229A RS1 OR2A25 PLCXD3 FAM153A FAM3D NXPE1
NXPE2 ARHGAP15 VCX3A VCX3B PGA5 PGLYRP2 RASAL3 CFAP45 PRRT1 CXCL16 OR2AT4 MSX2 IDO2 CES3 OR13A1 HAMP ZNF541 CST4 EFCAB3 HSD17B13 HCRT NUTM1 S100Z HSPA1L CDHR4
TIGD3 IGFBP7 CLIC5 VILL HOGA1 IL12A KRT13 P2RX7 DCAF12L2 ECE2 GP1BA CCDC154 KCNK3 RSAD2 ARHGAP20 ZNF547 APBB3 TMEM139 CDH26 RIBC2 MYADML2 NBPF20 RBPJL CITED1 C11orf42
SERPINB2 SERPINB8 OPALIN CHST5 NOBOX SOSTDC1 SCNN1D LMOD3 RASGRP3 SERPINA5 CCL15 MROH8 ZCCHC12 TEX12 UTS2R ITGB3 AMN SMIM17 TRHR BPIFC MEIG1 TMEM86B RASGRF1 NAT16 IL17D
PITX3 WNK4 GALNT5 REEP1 KCNH1 DDN TMEM45B CELSR2 PSMA8 DNAH8 TMPRSS12 TTC36 CLCA2 AQP10 CHRDL2 CD8B SNAI2 DNAJC22 NUTM2A DAND5 OR14A2 SPDEF ARMCX6 ZNF792 PYCARD
PRPF40A TRPM7 NECTIN3 SLC4A9 MAP9 PPAN FBN2 TERF1 UPP1 EFHD1 ANKRD39 RPS6KC1 SPMIP9 CCK NLRC5 ADAMTS7 ARG1 CNTN2 MEIOB ACTR10 WDR7 BNIP1 CHCHD3 SCART1 FBXW7
MARK2 PTPRE ARHGAP42 PPP1R3C OR3A2 VAPB FOSL1 SEMA4B PRSS22 LSMEM1 PSEN2 KCNK7 PRKN SOX21 SPCS1 STEAP1B PRPF39 PTBP2 TUT1 GDI1 VWA2 MBNL2 ATAD2B GUF1 ZNF391
WDSUB1 ESRRA NSMCE4A VCPKMT LOC730098 TAF11 ZNHIT1 NHS SMO EI24 HMBS PPP6R1 MBTPS1 PTRH1 GSTZ1 EIF4G1

Decreased expression (138):
ZNF804A, CBFA2T3, SNTB2, ANO8, KMO, FIMP1, HCN2, HSF5, BMX, H1-1, BDH1, APLN, ZBTB42, SP140, SARDH, ADAM33, CSF1, MPZ, OTX1, VWC2L, LONRF2, CCDC92, FAS, NLRP10, NALCN,
AGBL2, PRODH, TOMM40L, GALNT16, ZDHHC5, AGT, GPRC6A, HLA-G, WIF1, ODAD4, CEL, SMIM10, AGBL4, LINC02560, ATP10B, ECT2L, SEL1L3, TEDC1, CDH12, KAZALD1, CCDC177, SWSAP1, TRIM54, RFX5, MITF,
USP46, ANTKMT, XDH, PET117, EVA1A, WASF2, OSCAR, CEMIP2, SLC5A10, FBN3, TMEM250, ENOX1, TMEM213, CRTAP, CRPPA, CDPF1, VPS9D1, ZNF461, SAFB2, KIT, CORO1B, PTGDS, SCTR, PDIA6, ZNF841,
CUBN, GLDN, STX6, PPP6R3, USP21, ZSWIM3, KCNJ12, IRAK2, AQP5, TGFB1I1, CASP7, MME, ATG9A, SCO2, SOWAHD, RASL12, HYI, BGLAP, GRM3, MCM2, CREG2, SMARCC2, VAMP4, JMY, FGFR2,
MYBPC2, CHRNA4, HIKESHI, INPP5K, PRR12, NUBP1, CHCHD6, ZKSCAN5, DAD1, UVRAG, DDX6, NF2, SLC60A2, RPS6, BCAS2, ANTXR2, FBXO45, ZBTB6, XKR6, PAMR1, IL20RB, SCARA3, FKBPL, CFAP46, CENPT,
PHYH, HSD17B3, YKT6, CDX4, EEF2, KANK2, SPTBN1, POLDIP2, CHRNB1, DHRS11, RAB39A, MRPL27, KCTD5
